A549 PCI-34051 100NM 72H
Homo sapiens, Enrichr library Sciplex Drug Perturbation Signatures 2025

Set type: genes differentially expressed after treatment with a drug or compound
Resource: https://jaspar.elixir.no/

Up-regulated or higher (498):
ABCC2, ABCC3, ABCC4, ABCG2, ABHD12, ABHD18, ABL2, ABTB3, ACACA, ACADM, ACYP2, ADAM17, ADAM23, ADCY9, ADGRV1, AEN, AFF1, AHCYL2, AHI1, AK1, AK3, AKR1B1, AKR1C1, AKT3, ALCAM,
ANK3, ANKRD11, ANKS1A, ANKS1B, APIP, APP, APTX, ARHGAP18, ARHGAP24, ARHGAP32, ARHGAP42, ARHGAP44, ARHGAP9, ARHGEF28, ARIH1, ARL4C, ARL5B, ASPH, ASXL1, ATE1, ATF7IP2, ATG7, ATP1B1, ATP1B3, ATP6V0A1,
ATP6V1E1, ATP9A, ATXN1, ATXN2, AVL9, BAZ2B, BCAS3, BCAT2, BCL2L1, BCLAF3, BDNF, BHLHE40, BICDL1, BMPR1B, C5, CACNA2D1, CADM2, CALU, CAMKMT, CAPN2, CAPN8, CAPZB, CBFA2T2, CCDC91, CCNY,
CD2AP, CD55, CD9, CD99L2, CDH17, CDK19, CDR2, CEMIP2, CFLAR, CHD1, CHGB, CHORDC1, CLIP2, CLIP4, CLU, CMC2, CNNM1, CNTN1, CNTNAP3, CNTNAP3B, COL4A3, COL4A4, COL4A5, COP1, COX5A,
CP, CPEB2, CREBRF, CSGALNACT1, CST1, CTSD, CUX1, CXXC1, CYB5D2, CYP24A1, CYRIB, CYSTM1, DAPK1, DDIT3, DENND4A, DIDO1, DNAAF9, DNAH14, DNM3, DNMT3A, DNPEP, DOCK4, DOCK5, DSTN, DYM,
DYNLRB1, EAPP, ECE1, EFTUD2, EGFR, EHBP1, EIF4G3, EPHX1, EPS15L1, EREG, ERRFI1, ESCO1, ESYT2, ETF1, ETV4, EXOC6, EXOC6B, FAF2, FBXL17, FBXL20, FBXO11, FBXO22, FBXO46, FBXW7, FGD6,
FGF13, FGL1, FHIT, FIGN, FLOT1, FMNL2, FOSB, FOSL1, FRMD3, FRY, FUT8, FXYD2, FYCO1, G3BP2, GALM, GCLC, GCLM, GDF15, GLB1, GLRX3, GLS2, GNAS, GOLIM4, GOLM1, GOLM2,
GOLPH3, GPRC5A, GPX2, GRAMD1B, GRB14, GULP1, HACD3, HDAC4, HEATR5A, HECTD4, HERC4, HGD, HIF1A, HIP1, HMGCS1, HSD17B14, HSPA9, IFT43, IGF2BP3, IGF2R, INPP5K, IP6K2, IQGAP2, IRAK2, ITCH,
ITGAV, ITGB5, JUP, KANK1, KCMF1, KHDC4, KIAA1549, KIF27, KLHL22, KRCC1, LAMP2, LANCL1, LAPTM4A, LDLRAD4, LEPROT, LGALS12, LGSN, LHFPL2, LIPH, LITAF, LOXL2, LPP, LRMDA, LRP1B, LRRFIP1,
LRRK2, LSG1, LURAP1L, MAFF, MAML3, MAP3K14, MAP3K5, MAP7, MBD5, MBNL2, MCPH1, MDM2, MED29, MFSD11, MGLL, MIA3, MKLN1, MLLT10, MLPH, MLXIP, MOB1B, MTCH2, MTHFD1L, MYO15B, MYOF,
N4BP2L2, NAA25, NAMPT, NAPEPLD, NBR1, NCKAP1, NCOA2, NEBL, NEDD4, NFKBIA, NINL, NIPBL, NOP58, NOSTRIN, NPTN, NQO1, NR1D2, NR4A2, NR5A2, NR6A1, NRDC, NRG1, NSD3, NSMCE2, NT5C2,
NT5C3A, NTN4, NTS, NUAK1, OGDH, OGT, OLA1, OPHN1, OPTN, OSBPL3, OSGIN2, OSMR, OTUD7B, PACS1, PAIP2, PANK2, PAQR5, PARD3B, PATJ, PAWR, PCDH9, PCDHB16, PCLO, PCNX2, PCSK5,
PCSK6, PEBP1, PHF3, PKD1L2, PKNOX1, PLCXD3, PLD3, PLOD2, PLPP1, PLPP3, PLS3, PLSCR1, PNN, PNPLA7, POC1B, POFUT3, PON2, PPP1R21, PRG2, PRKCI, PRKD2, PRPF3, PRPF39, PRXL2A, PSME4,
PTGR1, PTPRJ, PTPRK, PTPRM, QKI, R3HDM2, RAB8A, RABGAP1, RAD51B, RAPH1, RARB, RASSF8, RBFOX3, RBMS1, RDH10, RERG, RFX3, RHOA, RHOBTB3, RICTOR, RILPL1, RIOK3, RNF145, RNF220, RNF38,
RPRD2, RPS21, RRP12, RSF1, RTN3, SAMD12, SAMD4B, SASH1, SATB2, SBF2, SCAF11, SCARA5, SCD, SEC24B, SEL1L3, SEMA3C, SERPINB1, SERPINE1, SETBP1, SGCE, SH3KBP1, SINHCAF, SKIL, SLA2, SLC20A1,
SLC2A13, SLC2A3, SLC35B4, SLC35F3, SLC38A2, SLC39A11, SLC3A2, SLC4A7, SLC5A3, SLC7A11, SLC7A5, SMARCA1, SMC6, SMIM14, SMOC1, SMOX, SNTB2, SNX25, SNX27, SOAT1, SPATA6L, SPECC1, SPG11, SPIRE1, SPPL3,
SQLE, SQSTM1, SREBF2, SRPX2, ST3GAL6, STAT3, STAT6, STK38, STK39, STX16, STX8, STXBP1, SUMF1, SUPT6H, SYNE1, SYNJ2, SYT1, SYTL2, TACC1, TAOK3, TAX1BP1, TBC1D16, TBC1D4, TBC1D8, TBL1X,
TCF12, TCF20, TET2, THOC2, THRB, THSD7A, TIPARP, TM4SF20, TMBIM6, TMEM135, TMEM245, TMEM41B, TMEM63A, TNFRSF10B, TNFRSF10D, TNFSF15, TNPO3, TNS3, TPD52L1, TPM3, TPM4, TRA2A, TRIB3, TRIM5, TRIO,
TRPC1, TTLL10, TXN2, TXNRD1, UACA, UBAP1, UBASH3B, UBE2K, UBXN7, UGDH, UGGT2, ULK1, ULK2, ULK4, UQCC1, USO1, USP3, USP32, USP54, UTRN, VAV3, VEZT, VGLL4, VPS13C, VPS36,
VPS37A, VPS51, VPS8, VSIG10, VTI1A, WDFY2, WDR41, WDR45, WDR59, WDR7, WDSUB1, WWOX, YARS1, ZBTB20, ZBTB35, ZCCHC7, ZHX2, ZKSCAN1, ZMYM4, ZNF37A, ZNF496, ZNF638, ZSWIM7

Down-regulated or lower (500):
ABHD3 ABL1 ABTB2 ACLY ACSL3 ACTG1 ACTN1 ACTN4 AFG3L2 AGAP1 AGR2 AKAP12 AKR1C2 AKR1C3 ALDH1A1 ALDH3A1 ALDH3B1 ANAPC5 ANAPC7 ANP32A ANP32B ANXA2 AP2B1 APPBP2 AREG
ARFGEF1 ARHGAP11B ARHGAP26 ARHGAP35 ARID4B ASAP2 ASCC3 ASPM ASTN2 ATAD5 ATP2A2 ATP5MC2 ATP8B1 BAZ1A BDP1 BICC1 BLTP2 BPTF BRCA1 BRD4 BRI3BP BRIP1 BSG BTBD7 CA12
CALM1 CALR CANX CAPNS1 CATSPERB CCDC88A CCND1 CD109 CD44 CD81 CEACAM6 CENPB CENPF CENPP CEP128 CFDP1 CHD7 CKAP5 CLDN2 CLINT1 CLIP1 CMIP CMSS1 COA1 COL4A6
COMMD10 COPG2 CORO2A COX5B CPLX2 CSNK1A1 CTNNA1 CUL1 CUL5 CYBA DCAF7 DCAKD DCBLD2 DHDDS DHRS3 DHX37 DHX57 DHX9 DMAC2L DNAJC5 DNM2 DPP8 DSG2 DSPP ECPAS
EDF1 EEIG1 EFNA5 EGLN1 EHMT1 EIF2AK2 EIF3A EIF4B EIF4G2 EIF5B ELL2 ELMO1 EML4 ENAH ENO1 EPB41L1 EPN2 EPS8 ERC1 ERC2 EXOC4 EXT1 FADS2 FAM107B FAM168B
FAM222B FANCC FARP1 FAT1 FBN2 FGA FGB FGFR1 FKBP5 FLNA FLNB FN1 FNBP4 FNDC3B FOXK1 FOXK2 FSTL4 FTL FZR1 GABRB3 GALNT1 GALNT10 GAPDH GDI2 GLIS3
GMDS GMPS GNA13 GNB1 GNPDA1 GOLGA2 GOLGA4 GPCPD1 GPRIN3 GSE1 GSR GSTP1 GTF2F2 HACD2 HCFC1 HECTD1 HELZ HERC2 HIPK3 HNRNPC HNRNPF HP1BP3 HSP90AA1 HSP90AB1 HSP90B1
HSPA5 HSPD1 HUWE1 ICE2 IDE IFT81 IGF2BP2 IGFBP3 IGFBP4 IMMP2L INO80 INPP4B IPO7 IQGAP1 ITGB1 JARID2 JMJD1C KAT6A KAT6B KDELR1 KDELR2 KIDINS220 KIF14 KIF18B KIF1B
KIF21A KIF4A KIRREL1 KMT2C KPNB1 KRT18 KRT7 KRT8 KRT81 KTN1 KYNU LAMB1 LARGE1 LDHA LGR4 LIMCH1 LIN52 LIN9 LMNA LOC112694756 LONP2 LPAR1 LPGAT1 LRPAP1 MACROH2A1
MAP1B MAP3K21 MAP3K9 MAP4 MAP4K4 MAVS MBOAT7 MCM4 MCU MECP2 MED13 MED13L MEIS2 MELK MFHAS1 MGST1 MICU1 MKI67 MLEC MLLT3 MON2 MPG MPRIP MRPL13 MSN
MSRB3 MTCL2 MTDH MTUS1 MUC5AC MUC5B MYO10 MYO1B MYO1E MYO5A MYO9A MYO9B NAA35 NAP1L1 NAP1L4 NCOA3 NCOR2 NDC1 NEDD4L NEDD9 NFAT5 NFE2L2 NFX1 NIN NPM1
NRIP1 NSD2 NTRK3 NUCKS1 P4HB PA2G4 PAICS PALLD PAPPA PARK7 PBRM1 PBX1 PDE10A PDE3A PDE4D PDE7A PDE7B PDE8A PDGFD PDIA6 PDK4 PDLIM5 PDZD8 PECR PELP1
PFKP PFN1 PHACTR4 PHGDH PHKA2 PHLPP1 PITPNC1 PKM PLA2G4A PLD5 PLEC PLEKHH2 PLS1 PNPT1 POLR2A POLR2L POLR3A POTEF PPIB PPP1R13B PPP2R2A PPP6R3 PRAG1 PRC1 PRDX1
PRKAA1 PRKCA PRKDC PROCR PRPF8 PRR11 PRRC2B PRRC2C PSD3 PSEN1 PSMD5 PSMF1 PTGES2 PTK2 PTMA PTPN12 PTPRG PUS7 RAB10 RAP1GAP2 RBFOX2 RBM15 RBM20 RBM33 RBM6
RBMX RC3H1 RCOR1 RDX REV3L RHOBTB1 RHOQ RHPN2 RNASEH1 RNF19A RNF213 RNF34 RNF43 RNGTT ROBO1 ROCK2 RPL11 RPL13A RPL23 RPL23A RPL28 RPL3 RPL37A RPL4 RPLP0
RPLP1 RPLP2 RPN2 RPS11 RPS12 RPS19 RPS2 RPS20 RPS29 RPS6KA3 RPS8 RPSA RRBP1 SAE1 SBNO1 SCAMP2 SEC11A SEC31A SEMA3A SEPTIN9 SERF2 SH3PXD2A SHANK2 SHLD2 SIL1
SIN3A SIPA1L3 SLC12A2 SLC20A2 SLC22A3 SLC25A13 SLC25A2 SLC25A43 SLC45A4 SLC4A4 SLTM SMAD2 SMC4 SMURF2 SNAP25 SND1 SNX5 SPAG9 SPG21 SPIDR SPPL2A SPTBN1 SRBD1 SSR1 ST6GAL2
STAG2 STK24 STK32B STRN SUCLG2 SUPT16H SVIL SYNCRIP TAF3 TAGLN2 TAOK1 TBX18 TCF7L2 TCOF1 TFCP2 THSD4 TKT TLE3 TLK1 TLK2 TLN1 TMC5 TMCC1 TMOD3 TMSB10
TNFRSF21 TOMM20 TOP2A TPI1 TPR TRAF3 TRIM28 TRIM33 TSKU TTC17 TUBA1B TUBB UBB UBE2D2 UBE2G1 UBE2L3 UBE2R2 UBL4A UGGT1 UIMC1 UNC13B UQCRC2 USP13 USP9X VARS1
VCAN VCP VIM VMP1 VPS13B VPS72 WDHD1 WDR33 WWC1 WWP1 XPO1 XRCC5 YAF2 YWHAE ZFAND6 ZFP36L2 ZMYND8 ZNF146 ZNF331 ZNF33A ZNF618 ZNRF3 ZRANB3 ZSWIM5 ZSWIM6
